Organism: Homo sapiens
Source: Enrichr library LINCS L1000 Chem Pert
Set type: genes differentially expressed after treatment with a drug or compound
Resource: https://clue.io/

Up-regulated or higher (46):
BAX, BTG3, CCND1, CCP110, CDKN1A, CKB, CLGN, DDX42, DKK1, DSP, DYRK3, ENOSF1, FOLR1, FOSL1, FOXF2, H2BC12, H2BC12L, H2BC5, HOXD1, IGF1R, IGKC, IGL, IL11, KRT14, LRRN3,
MFAP3L, MLPH, MOK, MT1E, NNMT, NPY, OXSR1, PDXDC1, PODXL, RGS2, RPS27L, RRN3, SCD5, SEC22B, SESN1, SLC39A8, STXBP2, TSEN2, UBE2J1, ZNF652, ZW10

Down-regulated or lower (73):
ACTA1 ADH1B AKR1B10 ALDH1A1 ALDH3A1 ATP1B1 BIN1 BLCAP CDK1 CFI COL11A1 COL3A1 COL5A2 COLEC12 CRELD2 CSTA CXCL6 DCN DHRS9 DPYSL3 EFS ENC1 ETV1 F13A1 FABP7
FBLN1 FGG FN1 FOXG1 FOXO1 GATM GPC3 GPX3 GULP1 HCAR3 HMGA2 HOPX HOXA5 IFITM1 IGFBP5 IL1R2 IL1RN LAMB1 LPAR1 LRRC17 LYZ MGP MLLT11 NLGN4X PCSK5
PDGFRA PDIA3 PDLIM3 PLTP PTPRZ1 RAB25 RBP1 RNASE1 S100A8 S100A9 SELENOP SFRP1 SPARC SPRR1A SPRR1B SPRR3 SRPX2 TCF4 TOP2A TSPAN8 VCAN WWTR1 ZFP36L2

Set: LJP009 A375 24H-sunitinib-0.12
